Set: Eriodictyol
Species: Homo sapiens
Database: Enrichr library LINCS L1000 Chem Pert Consensus Sigs
Set type: genes differentially expressed after treatment with a drug or compound
Resource: https://maayanlab.cloud/sigcom-lincs/#/Download

Up-regulated or higher (247):
LPAR1, TMEM176B, NOX1, SEMA4C, SERPINA1, TNFAIP6, SFTPA2, FAM162A, AKR1B10, CCDC47, RPA3, TGFB3, CXCL12, CP, CRELD2, PDGFD, SPRY2, KRT6A, IKZF1, SGCE, MUC5AC, PTPRZ1, THBS4, AKR1C3, GNAS,
CPA3, KLF5, PPIF, ACP6, UCHL1, S100A2, ZNF395, CD163, MT3, DHCR24, FERMT1, SCNN1A, UGT2B17, PCOLCE2, BNIP3, CIT, MRPL15, PLA2G10, RDH14, C1QA, CTSE, RABEPK, DLC1, DNMT3B, ALDH5A1,
CHST15, CPE, DNAJA3, DNAJB6, MOXD1, COL8A2, G3BP1, ALDH1L1, ADH5, BHLHE41, XPO7, SLC2A1, CX3CR1, FCGBP, SMAD1, TUBB2B, FGFR1, CEACAM5, ANGPTL2, AKR1C2, TOX, DNAJC12, ATMIN, CILP, LMO4,
STEAP1, PFN2, GGH, RPS4Y1, SEC61G, VCAM1, LEFTY1, CANX, TCEA1, MAOB, SLC75A1, GLUL, KRT14, CLEC7A, LMO3, AK4, FABP5, KCNMA1, EIF4EBP1, GPM6B, CXCL10, ALDH3A1, SRD5A1, GOLPH3L, C1QB,
FASTKD3, LSP1, SORBS3, TNS3, PLXNC1, LYPLA1, HERPUD1, MBP, CXCL14, GOLT1B, SLC12A7, ASCL1, CALML3, PLPP3, MAP7, SCRG1, PNMA2, PPP1R3C, INAVA, HMGN5, RAP2A, SPINK5, FKBP11, ABCC3, SLC7A11,
CBR3, KRT5, CCND2, TLR4, ABHD3, MTHFD1, JCHAIN, L1TD1, RBBP8, LGI1, TMEM70, TNFRSF17, MTHFD2, ACSL5, RARRES2, NTRK2, ADORA2B, SLC39A8, ITGAM, SFN, AKR1C1, SIRT3, SPINK1, TUBB2A, CLIC4,
MPZL1, PTPRN2, PLPPR4, SDC1, DPYSL2, CXCL13, ABCB6, FAM110B, HMGCS1, MARCKS, CNIH4, FGF4, ICAM3, TMEM50B, EDIL3, SELENOP, OLFM4, PROM1, MUC5B, KHDRBS3, EHF, RCN2, PDGFA, ANG, DLK1,
HMOX1, HYOU1, CLDN10, IMPA1, CANT1, EIF4E, ALDH3A2, BPIFA1, CD300A, GAS2, CYTIP, COMP, OLFM1, FICD, ATP2C2, POU2AF1, COX7A2, BCAT1, MUC4, A2M, CLU, PIN4, PRDX4, SNX7, SLC35G2,
CEACAM7, DCLK1, TXN, DPYSL3, SH3BGR, SCD, SLAMF7, CETN3, TENT4A, ALG5, TWIST1, ELOC, ADH1C, CHI3L1, PXMP2, SEH1L, MREG, XBP1, HLA-DQA1, FKBP1B, GEM, SHB, HSPA6, TMEM45A, PCSK6,
TMEM176A, ATP1A2, THY1, TPBG, HEY1, GPX2, CXCL9, SEL1L3, PTN, HSPA13, CDO1, P4HA1, GCLM, ACKR3, JAG1, FRZB, RNASE1, CTBP1, ZC2HC1A, KRT6B, HLA-DQB1, IDO1

Down-regulated or lower (243):
ABCG2, ACSL1, ADA, ADAM10, ADAMTS1, AFF1, AHNAK, AKAP12, AKAP8L, ALDH1A1, ALDH1A2, ALDOB, AMIGO2, AMOTL2, ANXA1, ANXA9, ARHGAP29, ARHGAP6, ARHGEF3, ASRGL1, ATF3, ATF7IP, ATP1B3, ATP6V1D, AZGP1,
B3GNT2, BACH2, BAZ2B, BIK, BLVRA, BRD7, CAB39, CALB1, CAMK2N1, CARD10, CAV2, CCL2, CCN1, CCN2, CD55, CD93, CDC42SE1, CDK2, CDKN1A, CDKN1C, CENPE, CITED2, CLEC11A, CLIC3, COBL,
COL1A1, COLEC12, CORO1B, CPM, CSRP1, CTNNB1, CTSZ, CUX1, CYP1B1, CYP2E1, DDAH2, DGKA, DIO1, DLX2, DOCK9, DST, DUSP14, DUSP5, EFEMP1, EFNA1, ELF1, FABP6, FAM111A, FGD6, FHIT,
FILIP1L, FIS1, FLNB, FOLR1, FOSB, FOSL2, FOXD1, FOXO3, FXYD5, GADD45B, GATA2, GATA3, GBP2, GDE1, GLIPR1, GNG12, GNPTAB, GRB14, GREB1, GRIA2, GSDME, HBD, HBEGF, HECA, HHEX,
HMG20B, HOMER3, HOXC6, ID4, IGF2BP3, INHBA, IPO13, IRF7, IRS2, ITGA5, ITGA6, ITGB3, JAK1, JUNB, KAT6A, KDM5B, KLK11, LAMA3, LAMB1, LEF1, LIMA1, LTBP3, LYST, MAFB, MAP7D1,
MFSD1, MGP, MICALL1, MICU2, MLXIP, MSL1, MVP, MX1, MYOF, MYRF, NAV3, NDRG1, NELL2, NFKBIA, NID2, NMT2, NR3C1, NR4A2, NRP1, NT5DC2, NTS, OSR2, P3H2, PALLD, PBX3,
PCGF2, PDCD4, PFKM, PHLDA2, PLCL1, PLIN3, PLK2, PLSCR3, POLD4, PPP1R15A, PPP2CA, PRAME, PRKCH, PRKCZ, PRRG1, PSMD6, PTGER3, PTPRG, PTPRM, QPCT, RAB11FIP1, RABEP2, RBKS, RBM6, RGS10,
RHOF, RNF10, RPS26, RSRC2, S100A10, SAV1, SCAF8, SCGB2A2, SEMA3B, SERPINB2, SETD2, SFRP1, SGK1, SHROOM2, SIDT2, SLC1A1, SLC38A2, SLC3A1, SNRNP70, SOX4, STMN4, STUB1, SVIL, TAF10, TAOK3,
TBC1D1, TBC1D4, TBX3, TBXA2R, TCIM, TEK, TGFBR2, TGM2, THSD7A, TIPARP, TLE4, TLK2, TM4SF20, TMEM123, TMPRSS2, TMSB15A, TNFRSF12A, TNFRSF21, TNFSF10, TNFSF9, TPD52L1, TPM2, TPPP3, TRIP12, TSC22D2,
TXNL4B, USP3, VAMP8, VAT1, VEGFC, VNN1, WASF1, WIPF2, WNT5A, WWC2, YPEL5, ZEB1, ZFC3H1, ZKSCAN1, ZMAT3, ZNF185, ZNF394, ZNF586
